# BRD-K73945663_-666_PC3_6.0_h_10.0_um

Organism: Homo sapiens
Source: Harmonizome dataset LINCS L1000 CMAP Signatures of Differentially Expressed Genes for Small Molecules
Set type: small molecule perturbation
Association: gene-small molecule associations by differential expression of gene following small molecule perturbation
Measurement: gene expression by L1000 assay

Increased expression (38):
DHCR24 TRIB2 CD52 PDLIM4 CFB AGTR1 FADS1 PAX5 INSIG1 PTN MTSS1 GSTA1 ANPEP FABP4 CSTA CA12 HMGCS1 1060P11.3 RHOB FDFT1 CD24 MSMO1 PTPRE KRT14 CHRDL1
SERPINA1 CDKN1A TM4SF1 LPIN1 SQLE PCOLCE2 HMOX1 PTGS2 LDLR AKAP12 TRPS1 AHNAK2 TUBB2A

Decreased expression (2):
GADD45B, HOXA10
